CRCGN015_MCF10A.WT.HP_24H:K07
Homo sapiens, Harmonizome dataset Carcinogenome Chemical Perturbation Carcinogenicity Signatures

trichostatin-a 10.0 um perturbation at 24 h in MCF10A.WT.HP (Carcinogenome)

Set type: small molecule perturbation
Association: gene-small molecule perturbation associations by differential expression of gene following small molecule perturbation
Measurement: gene expression by L1000 assay

Increased expression (1000):
RAP1GAP, HMOX1, PLA2G15, MCOLN1, WFS1, DNM1, ST3GAL5, SKIC2, FOXO4, KCTD5, PHKG2, ALDOC, GNAI2, ANO10, CASP9, INSIG1, NOSIP, FGFR4, GRN, STAT3, KLHL21, PTPN1, GAA, LGMN, DNAJB1,
IGF2R, COMP, CDPF1, OCEL1, FOS, CEMIP2, RMC1, IGFBP3, YIPF1, NPC1, PRAF2, TCFL5, IFI6, TESK2, WDR19, VAT1, TUBB4A, CCNA1, ALAS1, RBBP5, CCDC92, SENP2, ABCF3, PIK3R3, RTF2,
HBA1, CDKN1C, TBC1D10C, GMCL1, HDAC5, FAM117A, ID2, DYRK3, TIMP2, TMEM50A, ISG15, TCTN1, SEPHS2, ENAH, CALCOCO1, WDTC1, GCC1, RAB4B, SNIP1, SLC25A44, VPS11, CARMIL1, RNASE7, CLBA1, BNIP3L,
USP20, STAT1, TUBB2B, MALT1, AKR7A2, SSBP2, SDF2, SPAG4, PGPEP1, ATG2A, GABARAPL2, VPS8, ARFIP2, IDUA, AAMDC, STXBP1, CDK5, LCMT1, RING1, SLC25A4, JARID2, EPHX1, NFS1, DFFA, TM7SF2,
UBE4A, SQSTM1, POLD4, FYN, ATF3, NQO2, KIF3B, ABHD6, ABCG1, HECTD3, APBB3, HMG20B, ASB6, NME5, RSU1, POLG2, ACLY, MAP1LC3B, GOLGB1, SPSB3, MMP1, SERPINE1, MSH5, SMYD3, GOLGA7,
SNAP29, CYB5R1, SMIM29, MYLK, NUCB2, P3H1, AGBL5, PPP2R5B, WIPI1, PEPD, FIG4, PLEKHO2, LDHC, CTSA, LRPAP1, NELFE, GDI1, CALCOCO2, WIPI2, KLHL26, ATG4B, PSMD2, HSPA1B, STX5, WHRN,
HINFP, FUCA1, ASMTL, GCDH, KIAA0513, STIMATE, TEX2, EPB41L2, EXTL2, PTTG1IP, MAST3, IRF7, GALNS, KDM5A, ABCA7, HSD3B2, NDRG4, CDIPT, MAN2B1, CDK5RAP3, METRN, CTR9, HABP4, VSIG2, RRAGD,
TOR1B, STUB1, NDRG1, TTLL1, PWWP3A, ULK1, ACAD8, RPS6KC1, DNAJB2, ASAP3, TKTL1, HLTF, IZUMO4, SLC2A6, LSM14B, DDX24, PORCN, GTF2B, WHR1, SETD3, TECPR2, MARCHF2, MKNK1, CYB5R5, OSBPL9,
FAH, SARAF, PCBP3, YJU2B, RNF103, RNF114, RABGEF1, PBXIP1, CCDC28A, CATSPER2, H2BC21, LOC112694756, HADHB, SMARCD3, NAA11, SLC25A20, PAFAH1B3, CTSF, MACO1, UNC5B, COG2, STX1A, NIT1, RAB3A, DNAAF11,
MAP3K3, CSRNP2, MARCKSL1, ALPG, CMTR1, SLC8B1, OTUD3, CRK, HDAC3, ZNF394, CHMP1B, LIN37, GNG7, BCL7B, TPST2, KIF5C, KIAA0319L, TBPL1, TP53BP1, RAB6B, COL21A1, SNAI1, RASA4, ZCWPW1, INSR,
MARCHF3, CRELD1, DLGAP4, ABCB6, ZCCHC24, ZNRD2, KYAT1, MAPK3, IFI44L, GPR137B, PIK3R4, BBLN, GPX4, ACTR5, TRIM62, KCTD13, WIPF2, P4HA2, ROGDI, FRAT1, RELB, CYB5R3, ZDHHC14, FAM8A1, BUD31,
GFOD1, CALU, COG4, MAOB, AQP2, FARP2, INHA, PGAP6, HMGCR, NRDC, CHSY1, BMPR2, MOSPD3, NXPH4, GALNT10, SRP14, PLD3, XAB2, FECH, UBE2L6, CADM1, ATMIN, CCS, DZANK1, RUNX3,
PFKFB2, TRAFD1, FOSB, TMEM41B, RRAGC, PINK1, ZER1, GRAP2, DHX58, SMPD1, FCHO1, KIF17, DGAT1, ATP7B, OSBPL2, BPHL, HERC5, DHCR7, TTBK2, FGF9, GNS, CANT1, CHKA, RAD17, TSNAXIP1,
STAT2, AKIRIN1, ZNF277, FBXO2, TBC1D19, NDRG3, TMEM59, OSBP, TRIM37, PRKCZ, UBL5, UBN1, SH2B1, FDXR, RRAGA, NIPSNAP1, CYP17A1, MAGEB2, TSC2, SYF2, MXD4, ATOX1, YPEL1, SOX4, FASTKD5,
ACAA1, KPTN, TMCO1, VAMP7, PPFIA3, NME7, SSR3, CLEC16A, MTOR, GADD45B, PRSS23, ADGRL1, ZNF778, MRNIP, NBAS, TUSC2, YIPF3, ETV5, KANSL3, CST8, ALAD, MMP24OS, TMEM59L, MFAP1, PFKFB3,
TEX14, SPATA2, TNFSF9, PSENEN, SH3BP5, MARK4, RUBCN, CEP131, ACAD10, DNAL4, CD3E, MBD1, PRAME, KLHDC10, KLHL27, ARHGEF18, SEMA3A, DXO, TMEM53, SHFL, IFT81, APLP1, KLHL24, BIN3, ATP6V0E2,
PACS2, SERINC1, CDK19, ATP1A4, CIRBP, SPG11, AP5Z1, TTLL3, KDM5B, RNF11, BSDC1, PHKA2, AKR1A1, SNTA1, RGN, POM121, DIABLO, ATG101, EFHC1, SLC35E1, DCUN1D2, ZNF260, TLR5, UBTD1, PTPRT,
JUND, PDE6D, DLX2, PDZD7, NECAP2, TUFM, TMEM132A, POLR2J3, TXNRD1, SERPINA5, RAB11FIP1, APOA4, ATP6V1D, EIF4A2, RNF34, AHCYL1, BAHD1, CETN2, DHX16, TXNL4B, ZNF212, GPATCH8, PHC1, UBXN7, TUBG2,
COX7A2L, SPATA2L, ADRA2C, TTC3, SIPA1L1, TRIM23, GET1, MKS1, PAOX, ALDH4A1, TSPYL2, SCPEP1, HERC1, ASCL3, VASH2, RAB26, PCMT1, FAM50A, SLC38A12, HEBP1, SLC9A5, ACOT8, KCTD17, NPHP4, ZNF331,
MUTYH, ABCC10, GLO1, DNAH3, CRNKL1, RRAS, DAAM2, CDK2AP2, SALL2, CUTA, CEBPA, MAPRE3, MSX1, NFIL3, SFTPA2, LPCAT3, UAP1L1, CBX7, ARMCX3, LSR, GALT, DKKL1, PIGG, MYLIP, TMCO6,
SSBP3, NTS, TBX3, PLPPR2, PMM1, ABCA1, CACNA2D2, FDFT1, DDX27, GLRX, PSMD13, RIOK3, CHGA, VKORC1, KATNA1, PHF20L1, H2AC6, NKIRAS2, PPME1, IFIT1, DHX40, UNC119, ARL3, ATP4A, CLTC,
RER1, ODF2, OBP2A, IFT20, WASHC5, ITIH4, WDR26, ABHD8, YPEL5, WRAP73, MFAP2, CRLF1, NPTXR, LRRC36, TMEM127, EPPK1, ELOB, C4BPA, CYP11B2, TPST1, ELOVL5, BNIP3, BEST1, HECTD4, ARL8B,
WDR45B, PLA2G6, SPINK2, HCFC1R1, CLCN6, CHRNA9, LANCL1, EIF2D, EIF3I, APBB1, KLHDC4, TCIM, KIAA0040, CHST12, PZP, ALDH6A1, GCC2, TRAK2, EMC3, DNAJC4, TUFT1, DSTN, FAM90A1, NPC1L1, ATP6AP2,
CEP104, TRPM8, SPTBN5, CLTCL1, PPP1R11, PLPP6, CEPT1, DNALI1, ASAH1, PIP5K1C, AKAP3, DGKD, CD101, ZNF224, VIPAS39, C1QTNF3, ACD, ABCD3, TSC1, MAN2B2, SOCS4, ZNF14, LMAN2L, LTA4H, NUP93,
TSG101, YTHDF1, EGFL7, ZFAND3, INPP5K, MEGF8, COLGALT2, KCNJ10, NGFR, KIFAP3, PMS2, RASA4B, HMGCL, ITFG1, NFKBIL1, TK2, RASL11B, TOM1, NDNF, CYP21A2, INTS11, FBXO42, SREBF1, SS18L1, NCOA1,
FAM53C, SEC22B, TRIT1, CFAP44, CIB2, UBXN1, GSTM4, TMCC2, CLUL1, USP8, COLQ, BBS9, ZNF324, MUC13, MYL9, GNAZ, CRISPLD2, ZBTB40, KDM4A, TBC1D17, CDK5RAP1, BBS1, ESS2, TSPY2, MLF1,
SMARCA1, ZKSCAN1, CBX4, MAPK8IP2, RNF40, RABAC1, RASGRP2, MFN1, THEMIS2, TMEM50B, MED8, DMAP1, POP5, ABCB9, HSPA1A, GPATCH2L, GNB5, SIK2, GSTM3, CCDC69, SNED1, BAMBI, SEMA4F, SLC7A9, NAPSA,
PRPF4, SURF1, EFR3B, SZT2, TAF1, GJB1, HTRA2, GAGE8, TENT5A, ZBTB48, RNF5, ACOT13, CASP2, ATP1B2, CYP11B1, SCGN, VAMP3, PIGT, AP3D1, LMTK1, PCYOX1L, GNGT2, SLC7A7, OGFOD2, PDK2,
S100PBP, TMPRSS15, SHARPIN, HSFX2, ITM2C, SIN3B, GTF2F1, CSNK1G2, CD55, NISCH, SMPD3, CDK11A, SPPL2B, LIN7B, MAPT, SECISBP2, ATP1A3, KTN1, KIF1B, ANKRD11, KIF3C, SDC3, CLDN9, CHMP2A, PPP4C,
ACSBG2, TAF1C, ERI3, NPL, SAMM50, CENPT, CTIF, NBPF3, GNA12, PSMD4, CETN1, FGFR1, TLE6, PPP1R13B, MGST3, HOMER2, PMP22, CYTH1, BSG, ARL17B, CYLD, ALX3, PLA2G2D, POFUT2, PLXNB3,
WDR47, AGO1, TERF2IP, CWC25, SLC9A1, KIDINS220, RCOR1, MAGT1, VAMP1, ZDHHC7, GSTA3, CHMP5, FXYD7, KATNB1, BET1L, ALDH2, PPP1R16B, PRAMEF13, NUP133, ARSA, SPCS1, CST2, STX12, COPB2, NHERF1,
PRSS53, ABL2, KANK3, SULT1C4, SEPTIN6, NFKB2, TRIM52, TRIM24, NEDD9, PHF7, TDRKH, AKAP4, ROM1, BCL9, DYRK1B, MPPED1, ZW10, RBKS, CNPY4, SLC35E2B, MAN1A1, PPT2, SNN, NSF, DOK1,
TMUB2, EFNA3, PALM, FAT1, MED23, MMAB, PFKFB4, AKTIP, TIMM10B, PAIP2B, RTN2, CCDC57, EP300, SFSWAP, HAL, DCTN1, SEC31B, PIK3C3, TASL, TSHZ2, MTMR14, G6PC2, CHD4, SH3BP4, RAB11FIP5,
ANKS1A, IFI30, TLE3, LMF1, SH3GL3, SNAPC2, CCDC30, IL11RA, ATP13A2, ABHD17A, KIF5A, OCA2, HAGH, SYNDIG1, CST4, HIF1AN, SIX1, ARHGEF3, MPC1, ZSCAN32, ENO2, PIEZO2, KCNA5, FAN1, IFT38,
ZNF281, RET, PIERCE1, GTF3C1, SERPINI1, PRR14, LOC102723713, CACTIN, MUL1, SDK2, PLXND1, KCNH2, GAL3ST4, RSRP1, ATP6V0B, GM2A, UBE4B, SAP130, STK38L, CCDC87, ZNF79, NOCT, LZTR1, PIAS3, CTDP1,
ASTE1, PLA1A, SLC31A1, ZNF592, PADI2, EGR3, VPS16, NUMA1, MICALL2, ASTN2, ZIM2, ZMPSTE24, TNFRSF14, PPP1R2, PRAMEF12, ZNF671, ATP6V1E1, MSI1, MAP1B, C2CD3, PRUNE1, DRC9, AGER, MFSD1, GNL1,
IDH1, SPAG9, PAPSS1, PHKB, TAGLN, DDOST, VWA5A, HCN2, ELMO2, SERTAD3, CRYZL1, KCNAB3, TRIM45, C2CD2L, LAMC3, NRCAM, SLC16A10, HBE1, AKR7A3, GABARAPL1, RUNX1, SEMA3G, MICU1, ABCD1, TCP11,
YIPF5, COPG1, NUCB1, WDR48, PLCD1, SPATA6, ADCYAP1, ATP6V0A1, NXF2B, GRK5, ICAM4, SLC67A1, NAIP, MLYCD, ZC2HC1A, DYNC2I1, ZKSCAN5, CKB, MAGEH1, CNNM2, CDKN2D, SLC66A3, SNAP23, MFF, HPCAL4,
TRIB2, BICRA, AQP5, CAND2, ATP1B1, DCAF13, TTLL7, EGR1, HSD17B8, TNFRSF13B, MPPE1, RNF123, ETNK2, ABCA2, RGL2, ANTXR1, GPC3, PSG7, EOLA1, KLK14, ANAPC2, CARS1, PREPL, DALRD3, CEP250,
TLR7, REPS2, VWA1, SYP, SYNGR3, SRP54, CTF1, CCL3L3, HBP1, TRIM3, MAP2K2, RIC8A, CYP11A1, FAM131A, PLEKHB1, CYTH4, KCND1, ITGAX, RETN, UBE3C, SH3GLB2, MAF, MMP24-AS1-EDEM2, GRM6, PLAAT3

Decreased expression (1000):
PSMB8, CCNA2, DCK, C1QBP, FOXM1, MAD2L1, KIF4A, CDC25B, CDC20, LPGAT1, KIF20A, UBE2C, CCNB2, PCBD1, ASPM, ISOC1, CDK1, DERA, ADI1, MYC, HJURP, KIF11, KEAP1, TTK, ELOVL6,
PLK1, HMMR, SPAG7, TMEM109, AURKA, BIRC5, TUBB6, DLGAP5, CDCA3, FABP5, PBK, ZWINT, CKS1B, NCAPH, SLC35F2, MCM3, CCNB1, POLE2, KIF14, CDC45, TOP2A, CENPA, DDIT4, MICALL1, PRC1,
KIF23, SUV39H1, HMGB2, SQOR, CDCA8, DEK, AURKB, STMN1, NDC80, SPC25, DEPDC1, KRT14, CHEK1, MSRA, NUSAP1, CDK4, NFKBIA, MKI67, TIMM9, KIF15, PFN1, LMNB1, FBXO5, MSN, MRPL12,
TPX2, CBR3, ANP32B, ATF5, NUP85, PGM1, TROAP, TRIP13, RACGAP1, FXN, TMEM267, FANCI, SMAGP, TP53, MRPL58, SYPL1, ERCC6L, PSRC1, FGFBP1, DCTD, CEP55, MCM5, SMNDC1, HMGB1, PIMREG,
EXOSC8, NEIL3, PTTG1, RAB25, MELK, IRAK1, SCRN1, NOP16, MINDY1, MYBL2, ACOT2, BORA, CLN6, YEATS4, NSMAF, VBP1, PPRC1, TACC3, TEX10, GAR1, CDKN3, MAK16, S100A6, KIF18A, SHCBP1,
NEK2, INPP4B, FHL2, CEBPD, MRPL15, GTSE1, DNAJC9, GINS1, TMPO, NRIP1, RAD51AP1, METTL1, TSEN2, TSPAN4, HSPD1, H2AZ1, SLC25A13, ECT2, CNDP2, BLCAP, KIF18B, TRMT5, SORBS3, SMC4, TK1,
PLSCR1, NAT10, BASP1, NETO2, POLA2, CTDNEP1, MAPK13, STAT6, MZT2A, PUF60, CENPM, PLK4, MORC3, MRPS7, ENOPH1, RAN, OIP5, HNRNPM, ARHGAP11A, FEN1, RRM2, STAG2, PTPN9, PMF1-BGLAP, CENPE,
ABCE1, VDAC1, PCLAF, YARS2, MZT2B, CKAP2, ARHGDIB, PSMC6, TLCD3A, MCM10, MCRS1, SRSF2, HNRNPA2B1, HNRNPAB, XPO1, PHF2, H2AX, NCAPG, CDCA4, PSMB6, PDSS1, IMP4, MLLT11, GINS2, ESRP2,
HMGN2, FOSL1, MCM7, FASN, NFKB1, YKT6, PUS1, ANXA1, MANEA, HDGFL3, GTPBP8, HOXA5, NMI, RBL1, SESN1, ZCCHC10, GPSM2, TCERG1, SINHCAF, BRIX1, DUT, WDR43, SLC39A1, AIMP1, MBNL1,
LSM5, SLC27A3, CRYBG1, ST20-MTHFS, LBR, CENPN, RFX7, ITGAE, MCM9, CHEK2, CENPU, BAZ1A, NUDT15, TIPIN, MRPL24, HSPA8, PKP3, CD58, DTYMK, DBF4, BDH1, REEP5, SNRPA, PCF11, TRMT11,
PARPBP, GPR87, SKA1, JADE2, PGAM4, PCNA, NCAPG2, NDUFB2, KCTD9, ARHGEF5, FIRRM, BANF1, RFC3, ALDH3A1, NUP54, KRT5, MAPKAPK5, HMGN1, TMX1, LAD1, NDUFAF4, IL1A, RBMX, BARD1, ACOD1,
HSPB1, TEAD4, WEE1, PSMG1, SENP6, CDT1, PTGES3, VRK1, CDC25A, TRIM22, SNRPA1, SPRR1A, SPRY2, CTPS2, WDR74, CKS2, CTSL, CRTAP, EIF4E, DNMT1, KRT6A, IFRD2, SEPHS1, IL4R, MGST2,
RYR1, HNRNPA3, MRPL23, NCKAP1, SYNCRIP, CTCF, SRSF3, SUCLG2, YWHAH, GMFB, ASCC3, GJB5, KIFC1, PA2G4, MDFI, KATNBL1, MTHFD1, CYREN, EIF6, AHSA1, CCDC59, DDX39A, IARS1, SELENOT, FIS1,
PPP3CC, TDP1, DSG2, NIT2, SPDL1, ERH, HDAC2, POLK, ELAC2, PHF11, WDHD1, HMGA2, NNT, ZMYND11, SNRPE, IGFBP6, PSMB10, EOGT, PLP2, TUBGCP3, IRX4, TMSB4X, EEF1AKMT3, NPM3, SMPD4,
SYNE2, BRCA1, PTPN20, HNRNPF, CASD1, THAP10, MRPS2, CENPF, ADGRA3, URGCP, GINS3, PFAS, DTL, FAIM, S100A2, AIMP2, ANXA8L1, ANP32E, NT5E, IL1RN, SLC35D2, NUDT1, APOBEC3C, NUCKS1, MMP14,
HSPE1, DNA2, RAB33B, MTPAP, TIMCC, BUB1, MDFIC, CCT5, TMA16, RAB27A, DSG3, PUM3, DPH2, GART, SREK1, CD81, HNRNPH3, CDC25C, DKC1, SRMS, HMGN4, AKAP8, UCHL5, MRPL19, MPDU1,
RBX1, FJX1, FLOT2, FERMT1, RNF146, REV1, CBX5, COL4A1, NMU, ANXA3, ARFGAP2, VAMP8, GSAP, CYCS, SPAG5, MCM6, UBQLN2, NME1, TWF1, NEMP1, ADORA2B, THUMPD2, SLC3A2, KANK1, PPP2R1A,
TRIP6, BCAP29, BCHE, EFHD2, RFWD3, PYGL, ITPA, DNAJC5, MRPL11, POMK, SPRR3, SP3, TMEM243, RAD23B, TIMM23, PALB2, MRTO4, RCC1, BMAL2, POGK, ADH5, CLPX, INPP1, CENPI, C1GALT1C1,
PLAGL1, NSD2, DDB2, IVL, S100A8, FBXO7, SMYD2, SPRR1B, NOL11, INTS14, RAD51, COL17A1, MTHFD2L, RAB27B, PPP1R14B, OXCT1, ERBB2, GNL3, KRT13, TNNI2, CCNC, DHFR, SOAT2, TIMELESS, NOL8,
MTERF3, BID, AUNIP, COA3, SVIL, UGP2, PLEK2, PSMA3, SLURP1, DARS1, ABT1, PSMA4, ACOT9, BUB1B, ZNF274, IFNGR2, VANGL1, VAV3, AVEN, PTPN3, CCDC91, PTMA, DNM1L, CAAP1, GADD45GIP1,
TACC2, ANAPC1, ELOF1, TRA2B, TMPRSS11E, HNRNPD, TGFBR2, ARTN, COX6A2, PRCC, IFI16, UBE2D3, NUP37, DDX56, USP3, SNX5, TBC1D2, HLF, GEMIN4, HOXA2, IPO4, VPREB1, RRAS2, RIOX2, MIS18A,
MRPS16, PON2, PRDX4, PPP4R1, CMAS, ELP5, MRPL3, CRCT1, GNA15, PRMT3, DSN1, ZC3H4, DONSON, KRT6B, UPP1, MAPK1IP1L, RAD54B, EXO1, ARMCX5, AK6, KAT5, FAM216A, PTBP1, SPPL2A, TSKU,
RRP7A, F8A2, HMGB3, EPCAM, RGS2, MYO5C, AQP3, PUS7, RNPEP, CUL5, PHACTR2, EXOC5, ATIC, KRT15, ARPP19, MST1R, CNBP, RRS1, UFC1, GEMIN2, MRPL9, CCNF, THOC7, WDR77, ANXA7,
EIF5, GTPBP6, PTER, DCAF17, NCOR1, MPZL2, CHAF1B, YAF2, ZWILCH, ANP32A, MAT2B, TIMM13, CAND1, SLC43A3, UQCR10, LSM6, MCTS1, TGM1, HSPH1, TSPAN14, ZHX2, CTAGE8, LRRC41, SH2D4A, TCOF1,
TP53I3, RBPMS, ERAP2, PAICS, VPREB3, RRM1, INAVA, LY6D, HAUS7, TFDP1, WTAP, CSRP3, GABPA, HMGCS1, CTSC, SMAD3, CCDC86, WDR12, KLK5, SSB, PPIB, NIP7, HADH, PACSIN3, HNRNPDL,
ASF1B, PTPRZ1, DSC3, PSMA1, ARHGAP15, BATF, PRRG4, HNRNPK, SHMT2, LRIG1, MYH2, CNTRL, COX10, ZFP30, ZNF33B, SNRPG, APOBEC3A_B, EIF4A1, RPP38, LSM2, NUP42, GPN1, ELMO3, GLIPR1, EVPL,
CLDN1, MAP4K4, EMG1, GGCT, MMADHC, IDE, STXBP3, TARBP2, FASTKD1, CSE1L, UCK2, FABP4, GSTO1, PCBP1, TYMS, ZKSCAN2, CD320, TIMM10, TLR3, RIOX1, FXYD5, RPN1, MOGAT1, ESRP1, PRMT1,
ENG, DDX28, TMOD3, PUS7L, SFRP1, B4GAT1, DAZAP1, CCT4, ST14, NUP107, CDKN1B, TOR4A, TRAF4, PLBD1, TTC19, NT5C, TPBG, CCT6A, CNTLN, MTMR2, E2F8, NGRN, LOC102724594, SPARCL1, RGS20,
PSMD14, NEK3, LINS1, HOPX, CERS2, CBLL1, REEP4, STX17, FNBP4, MYL2, RPP30, CLDN7, LSM3, BCS1L, ETS2, VIM, CENPQ, SMN2, EFEMP1, DCPS, PAK1IP1, KRT18, PROSER1, SNRNP40, ATAD2,
SF3B3, MLH1, MTX2, ITGB5, RBM14-RBM4, SLC25A2, PSMC3, NCS1, TFAM, SPTLC1, MYL11, DDX54, MAGOHB, MGMT, WDR82, KLK10, SH3TC1, ERO1A, HOXA7, PTK6, LOC128966597, IPO7, TJP2, SMYD5, SLC5A6,
GCFC2, BLOC1S1, HAUS4, SNRPF, S100A10, RPAP3, DPP3, SPINK5, MCM4, NOP14, CBFB, MARCHF7, CCT2, UBXN8, MYOT, CLIP1, GDI2, GTF3A, GOLT1B, HIRIP3, KPNA3, PPP2R5E, KAT2B, PROCR, CTDSP1,
STAP2, NOC3L, RAB5A, PRMT5, NCAPD2, DNAAF5, TUBGCP5, KLK8, TBK1, ELOVL1, SPCS3, CHD9, AEN, LRFN4, TMED1, MYOF, SRSF7, ARMC6, COL4A5, TXNDC9, HIPK3, PDS5A, UXT, UBA3, ZNF207,
HINT1, PERP, ORC6, SIAH2, CDK6, MTG1, SMC5, ESD, DEAF1, ANAPC10, MTCH2, CRNN, EXOSC9, TPM3, CLCC1, CDC6, RAB38, POLD1, MLH3, ACTN1, CD44, MYH6, GNAQ, SPRR2B, USP13,
BNC2, MCMBP, COQ2, GRID1, TUBGCP4, ERI2, ANK3, METTL4, PRKAA1, CDX1, RHCG, ESPL1, DHRS7, FBXO17, TRIM28, ATAD2B, FOXE1, CSTA, KLF5, TGFBRAP1, MRPS35, KPNA2, ENTR1, GUF1, ALG5,
MCUB, IL1R2, APOLD1, MAGEA10, ARHGDIA, PSMD8, PRPF38B, RBMS2, RPS6KA4, CNOT9, MRM1, GGT5, UFM1, RBMS1, SERPINH1, DCTPP1, PDLIM2, RPE, USP1, VRK2, EWSR1, TTLL12, TNNC2, SAV1, RPIA,
SEPTIN9, FKBP11, EHHADH, TGIF1, RMI1, TOPORS, BUB1B-PAK6, KLHL41, MRPL35, HMGA1, PTPN13, COL4A6, VWF, CAPN2, CDC42SE1, FCF1, XIAP, POLR2D, SMARCB1, HPRT1, NDC1, NDUFS3, LAMB1, ERLIN1, RGS5,
REV3L, UBE2S, ADCY8, CEBPG, RCN1, CCT3, FPGS, ZDHHC13, SCHIP1, TCEAL1, MATR3, GMNN, TASOR, CACYBP, MAP3K6, SERPINB13, HRAS, SET, LARP4, TOMM22, PLOD3, SLC16A1, FADD, RANGRF, URM1,
SLC7A1, SNRPB, ICOS, NR3C1, FUT3, HOXA1, TNPO1, IFITM3, PMM2, EMC9, ATP5MC3, EHF, HOMER3, RANBP1, ATRIP, FBXO40, REXO2, SMPX, PGAM2, SLC25A32, ACTA1, RAPGEFL1, SIGMAR1, SEH1L, EPB41L4B,
CCL13, MYBL1, HSP90AB1, CLCA2, BAG3, RPRD2, NUP160, NUP205, SOX15, XRCC5, CNIH1, DPY19L4, ACTR2, DZIP1, INPP5E, PRPF19, HMBS, ECHDC1, CDC123, TMPRSS11D, DSCC1, PYDC1, SLC25A46, HLA-DRB3, ECM1,
DDX47, POLE3, HACD2, GLMN, FOXJ2, TNFAIP8, UMPS, MYL1, TRIB3, S100A14, INTS7, SLC2A4RG, NEDD4, DNAJB14, MRPL4, KBTBD2, HOXA10-HOXA9, PPIP5K2, FAM111A, IL18, TICAM1, EMC6, GJB3, CENPX, GABRP
